Organism: Homo sapiens
Source: Enrichr library Gene Perturbations from GEO
Set type: genes differentially expressed after knockdown, knockout, mutation or overexpression of the named gene
Resource: http://www.ncbi.nlm.nih.gov/geo/

Up-regulated or higher (307):
AARS1, ABCC4, ABCE1, ACAT1, ACAT2, ACLY, ACSL1, ACY1, ADCK2, ADO, AHCY, AIDA, AIRE, AKR1D1, ALKBH5, ALPP, AOC4P, AP1S1, APRT, ARL6IP5, ATP5F1B, ATP5F1C, ATP5PD, ATP5PO, ATP6V1A,
ATP6V1D, ATP6V1F, ATP6V1G1, AURKAIP1, B2M, BMS1P1, BNIP3, BRK1, C12orf57, CAB39, CALM1, CALM2, CAMLG, CAP1, CDAN1, CDK4, CEBPZ, CETN2, CFAP418, CHPT1, CIB1, CKB, CLEC2D, CLNS1A, COX5A,
CRLS1, CSNK1G2, CYB5B, DAPP1, DBI, DCTPP1, DDC, DDIT4, DDT, DEGS1, DHRS7, DHX15, DNAJC28, EBP, EEF1A1, EEF1G, EIF3E, EIF3I, EIF3K, EIF3L, EIF3M, EIF4A1, EIF4A2, ELOVL5, EMC7,
EXOSC8, F2R, FAM120A, FAM177A1, FARSB, FAU, FDFT1, FLJ43681, FLNB, FOXA1, GABARAPL2, GABPB2, GAGE12B, GAGE12F, GAGE2B, GAGE2E, GAGE4, GLRX5, GNB1, GNL2, GNPDA1, GNS, GOLGA6L6, GPT2, GPX1,
GTF2E2, GUCD1, GUK1, H1-2, H3P6, HDAC1, HINT1, HINT2, HMGCR, HMGCS1, HNRNPA1P33, HNRNPD, HSD17B7, HSD17B8, HSP90AA1, HSPB1, HSPD1, IARS2, IDH1, IFT38, IL18, INIP, INSIG1, ITIH5, ITPK1-AS1,
KDM6A, KPNB1, LACTB2, LAMP1, LDHA, LILRB1, LILRB3, LIMCH1, LINC01018, LOC729603, LSM2, LSM4, LYPLAL1, MAL2, MANF, MAOA, MAP2K2, MAPK6, MCMDC2, MDC1, MIS12, MPC2, MRPL18, MRPL32, MRPS17,
MRPS24, MRPS28, MSMO1, MT1A, MT1X, MTCH1, MTDH, NARS1, NDN, NDUFA1, NDUFA3, NDUFB10, NDUFB5, NDUFB9, NDUFS5, NKX3-1, NONO, NPC1, NPM3, NPRL2, OCIAD1, ORC6, PABPC1, PAXIP1-DT, PDCD7,
PDE4C, PFDN5, PFN1, PGAM1, PGRMC1, PGRMC2, PHGDH, PIK3R2, PLOD1, PNP, PNPT1, POLR2H, PPA2, PPIAL4A, PRAC1, PRDX3, PRDX5, PRKAA1, PRKAR1A, PRMT6, PSMB1, PSMB3, PSMB7, PSMD6, PSME2,
PTPRF, QARS, RAB5B, RACK1, RAMP2-AS1, RBIS, RBM47, RCN2, RDX, REEP5, REXO2, REXO4, RHOA, RHOC, RN7SL1, RNA28S5, RNF7, ROCK2, RPL10A, RPL13A, RPL13AP3, RPL13AP5, RPL13AP6, RPL15, RPL18,
RPL19, RPL21, RPL23, RPL23AP64, RPL26, RPL31, RPL35A, RPL36AL, RPL38, RPL4, RPL6, RPL7L1, RPL8, RPS10, RPS11, RPS17, RPS18, RPS20, RPS25, RPS28, RPS3, RPS3A, RPS4X, RPS5, RPS6,
RPS8, RPSAP9, RRP7BP, SARAF, SCOC, SET, SF3B6, SHCBP1, SLC16A12, SLC25A51, SLC44A4, SLC45A3, SLC50A1, SMIM14, SNX3, SOD1, SQLE, SRP14, SRSF5, SRSF6, SSBP1, SSR4, ST3GAL1, STEAP2, STIP1,
STUB1, TAF15, TBCA, TCAF1, THEM6, THOC7, TIMCC, TMBIM6, TMCO1, TMED2, TMED9, TMEFF2, TMEM179B, TMPRSS2, TNPO2, TOMM7, TPI1, TSEN34, TUBA1B, TUBA1C, TXNIP, UBA52, UQCRBP1, UROS, XPNPEP3,
YBX1, YIF1A, YWHAQ, YWHAZ, ZMPSTE24, ZNF239, ZNF486

Down-regulated or lower (293):
ACTB, ACTG1, ADRM1, AFG3L2, AKR1A1, AMD1, AMY1C, ANAPC13, ANP32B, ANXA2P2, AP2S1, ARHGDIA, ARPC5L, ASPSCR1, ATP1B1, ATP5ME, ATP5MG, ATP6AP1, ATP6V0D1, ATP6V0E2, ATXN7L3B, BAG3, BCAP31, BCKDK, BCYRN1,
BEX3, BOLA3, BRD2, BRI3, BSCL2, BTBD2, BTF3, BTG1, C19orf48P, CAMK2N1, CCDC167, CCNI, CDC26, CDKN1A, CDR2L, CENPB, CFL1, CHCHD10, CHCHD2, CHLSN, CIRBP, CKS2, CLIC1, COBLL1, COPA,
COPS3, COQ9, COX4I1, COX5B, COX6B1, COX6C, COX7C, COXFA4, CPNE3, CSNK2B, CTXN1, CYB5A, CYC1, DANCR, DAZAP2, DBNDD1, DDOST, DDX21, DKC1, DNAJA1, DNAJC8, DNAJC9, DUSP23, DYNC1LI2, DYNLL1,
DYNLRB1, ECH1, ECHS1, EEF2, EIF1, EIF3B, EIF3D, EIF3F, EIF4G2, EIF5A, EMC3, EMG1, ENO1, EPN1, ERAP2, ERH, ETFA, EWSR1, FAF2, FASN, FEN1, FRAT2, GAGE12C, GAGE12H, GAGE12J,
GAGE5, GAPDH, GARS1, GMFB, GPX4, GSPT1, GTPBP4, GTPBP6, H3-3A, H4C3, HES4, HILPDA, HNRNPAB, HNRNPUL2, HPS6, HSP90AB1, HSPA1B, HSPA8, HSPA9, HSPE1, IK, ILF2, IMP3, JUND, KCNH6,
KIF22, KLF9, LAMTOR1, LASP1, LRRC26, LRRC41, LSM7, MACROH2A1, MARCKSL1, MAT2A, MCM3, MDH2, MGST2, MIF, MLF2, MLPH, MORF4L2, MRPL20, MRPL36, MRPS22, MRPS7, MT1G, MTA2, MYL12A, MYL6,
NDUFA8, NDUFB2, NDUFB8, NDUFV2, NFKBIA, NME1-NME2, NOP10, NUP205, OAZ1, ODC1, OGA, OGT, PA2G4, PARP1, PCBP1, PCCB, PCLAF, PDHB, PGK1, PLIN3, PNPO, POLE3, POLE4, POTEF, PPA1,
PPP1CC, PPP2CA, PRC1, PRDX1, PRDX4, PRDX6, PRICKLE4, PSMA5, PSMB6, PTOV1, PTRH2, PUM1, RAB25, RAB5IF, RAN, RANGAP1, RASSF7, RBM14, RCC2, RDH11, RHEB, RNPS1, RPA3, RPF2, RPL11,
RPL12, RPL13AP20, RPL17, RPL18A, RPL19P12, RPL24, RPL27, RPL27A, RPL29, RPL3, RPL35, RPL39, RPL41, RPL5, RPL9, RPLP2, RPS12, RPS14, RPS16, RPS19, RPS27, RPS27A, RPS27L, RPS29, RPS4Y1,
RPS7, RPSA, RRM1, RTL8C, RUSC1, SCARB2, SDAD1, SEC61B, SEC61G, SF3B4, SF3B5, SH3GLB2, SLC25A10, SLC25A3, SLC25A39, SLC25A6, SLC33A2, SLC35B1, SLC44A1, SLC7A5P2, SLIRP, SMARCA4, SNAR-A1, SNHG9, SNRPA1,
SNRPD2, SNRPF, SNRPG, SOX4, SPINT2, SQSTM1, SRP19, SRP72, SRSF9, SRXN1, STARD7, STOML2, SURF6, SUZ12, TMA7, TMEM106C, TMEM238, TMEM256, TMEM87A, TMSB10, TOMM40, TOMM5, TUBB, TXN, UBB,
UHMK1, UQCC2, UQCC5, UQCRFS1, UQCRQ, VAMP8, VDAC1, VPS29, VPS51, WDR18, WDR83OS, ZFAND5, ZFR, ZMAT2, ZNF511, ZNF674, ZNF876P, ZNHIT1

Set: OGT siOGT human GSE44624 sample 1840
Study: GSE44624
